dipivefrine-7124
Homo sapiens, Harmonizome dataset CMAP Signatures of Differentially Expressed Genes for Small Molecules

Set type: small molecule perturbation
Association: gene-small molecule associations by differential expression of gene following small molecule perturbation
Measurement: gene expression by microarray

Increased expression (97):
- PIM2 (Pim-2 proto-oncogene, serine/threonine kinase)
- SLC25A16 (solute carrier family 25 member 16)
- STOM (stomatin)
- CLDN15 (claudin 15)
- NR4A2 (nuclear receptor subfamily 4 group A member 2)
- TFDP2 (transcription factor Dp-2)
- RPL7 (ribosomal protein L7)
- IRF6 (interferon regulatory factor 6)
- KDM5C (lysine demethylase 5C)
- BSPRY (B-box and SPRY domain containing)
- IL11 (interleukin 11)
- MAP3K5 (mitogen-activated protein kinase kinase kinase 5)
- CORO2A (coronin 2A)
- TCF4 (transcription factor 4)
- BIN1 (bridging integrator 1)
- ZNF202 (zinc finger protein 202)
- TMEM63A (transmembrane protein 63A)
- ERF (ETS2 repressor factor)
- GPER1 (G protein-coupled estrogen receptor 1)
- RABGAP1 (RAB GTPase activating protein 1)
- PSD3 (pleckstrin and Sec7 domain containing 3)
- ISG20 (interferon stimulated exonuclease gene 20)
- PPFIA3 (PPFI scaffold protein A3)
- FAAP100 (FA core complex associated protein 100)
- PTGES (prostaglandin E synthase)
- KLHL36 (kelch like family member 36)
- ABCA1 (ATP binding cassette subfamily A member 1)
- SMOX (spermine oxidase)
- IER3IP1 (immediate early response 3 interacting protein 1)
- AKR1C3 (aldo-keto reductase family 1 member C3)
- GPATCH1 (G-patch domain containing 1)
- EFNA3 (ephrin A3)
- VAMP2 (vesicle associated membrane protein 2)
- MANF (mesencephalic astrocyte derived neurotrophic factor)
- TTC38 (tetratricopeptide repeat domain 38)
- DUSP1 (dual specificity phosphatase 1)
- MAPRE2 (microtubule associated protein RP/EB family member 2)
- ASF1A (anti-silencing function 1A histone chaperone)
- PPIL2 (peptidylprolyl isomerase like 2)
- RFK (riboflavin kinase)
- ASAP3 (ArfGAP with SH3 domain, ankyrin repeat and PH domain 3)
- S100P (S100 calcium binding protein P)
- APLP2 (amyloid beta precursor like protein 2)
- RAB31 (RAB31, member RAS oncogene family)
- OGFOD2 (2-oxoglutarate and iron dependent oxygenase domain containing 2)
- GPR17 (G protein-coupled receptor 17)
- DHRS9 (dehydrogenase/reductase 9)
- GAD1 (glutamate decarboxylase 1)
- CD55 (CD55 molecule (Cromer blood group))
- KIF5C (kinesin family member 5C)
- SRD5A1 (steroid 5 alpha-reductase 1)
- DENND2A (DENN domain containing 2A)
- RAB2A (RAB2A, member RAS oncogene family)
- WHRN (whirlin)
- BCL2A1 (BCL2 related protein A1)
- LAMC2 (laminin subunit gamma 2)
- KRIT1 (KRIT1 ankyrin repeat containing)
- ARHGEF9 (Cdc42 guanine nucleotide exchange factor 9)
- IL33R (interleukin 33 receptor)
- CCPG1 (cell cycle progression 1)
- PCYT1A (phosphate cytidylyltransferase 1A, choline)
- TAOK3 (TAO kinase 3)
- VPS13A (vacuolar protein sorting 13 homolog A)
- GPRC5A (G protein-coupled receptor class C group 5 member A)
- MYB (MYB proto-oncogene, transcription factor)
- PLCB1 (phospholipase C beta 1)
- CLN8 (CLN8 transmembrane ER and ERGIC protein)
- SLC35C1 (solute carrier family 35 member C1)
- PDK3 (pyruvate dehydrogenase kinase 3)
- TMC7 (transmembrane channel like 7)
- STC1 (stanniocalcin 1)
- CCNO (cyclin O)
- EIF2AK1 (eukaryotic translation initiation factor 2 alpha kinase 1)
- CEMIP (cell migration inducing hyaluronidase 1)
- ZNF75D (zinc finger protein 75D)
- PTHLH (parathyroid hormone like hormone)
- LMBR1L (limb development membrane protein 1 like)
- EPAS1 (endothelial PAS domain protein 1)
- TSFM (Ts translation elongation factor, mitochondrial)
- INPP5B (inositol polyphosphate-5-phosphatase B)
- DGCR8 (DGCR8 microprocessor complex subunit)
- CREM (cAMP responsive element modulator)
- PCYT2 (phosphate cytidylyltransferase 2, ethanolamine)
- IRS2 (insulin receptor substrate 2)
- MAP7 (microtubule associated protein 7)
- ACACA (acetyl-CoA carboxylase alpha)
- CTH (cystathionine gamma-lyase)
- BRWD1 (bromodomain and WD repeat domain containing 1)
- PVT1 (Pvt1 oncogene)
- ERCC1 (ERCC excision repair 1, endonuclease non-catalytic subunit)
- MCMBP (minichromosome maintenance complex binding protein)
- GGA2 (golgi associated, gamma adaptin ear containing, ARF binding protein 2)
- LPCAT3 (lysophosphatidylcholine acyltransferase 3)
- CPAP (centrosome assembly and centriole elongation protein)
- ATP6V0E1 (ATPase H+ transporting V0 subunit e1)
- GK (glycerol kinase)
- RNASE4 (ribonuclease A family member 4)

Decreased expression (97):
- GNB1L (G protein subunit beta 1 like)
- VPS35L (VPS35 endosomal protein sorting factor like)
- NUBP1 (NUBP iron-sulfur cluster assembly factor 1, cytosolic)
- UBXN2B (UBX domain protein 2B)
- XYLT2 (xylosyltransferase 2)
- MSL1 (MSL complex subunit 1)
- SLC39A1 (solute carrier family 39 member 1)
- GBX2 (gastrulation brain homeobox 2)
- STRN4 (striatin 4)
- PILRB (paired immunoglobin like type 2 receptor beta)
- FIP1L1 (factor interacting with PAPOLA and CPSF1)
- NCS1 (neuronal calcium sensor 1)
- TNKS2 (tankyrase 2)
- RAB3A (RAB3A, member RAS oncogene family)
- PTX3 (pentraxin 3)
- MAPK3 (mitogen-activated protein kinase 3)
- HYAL3 (hyaluronidase 3)
- CAPN5 (calpain 5)
- CCDC25 (coiled-coil domain containing 25)
- FPGS (folylpolyglutamate synthase)
- IGFBP2 (insulin like growth factor binding protein 2)
- MAN2B2 (mannosidase alpha class 2B member 2)
- CBX7 (chromobox 7)
- DGKZ (diacylglycerol kinase zeta)
- CWC25 (CWC25 spliceosome associated protein)
- KPNA4 (karyopherin subunit alpha 4)
- LY6E (lymphocyte antigen 6 family member E)
- WWC2 (WW and C2 domain containing 2)
- CFAP44 (cilia and flagella associated protein 44)
- TCF7L1 (transcription factor 7 like 1)
- PPL (periplakin)
- TICAM1 (TIR domain containing adaptor molecule 1)
- TLN1 (talin 1)
- KRT15 (keratin 15)
- EIF2B5 (eukaryotic translation initiation factor 2B subunit epsilon)
- MKS1 (MKS transition zone complex subunit 1)
- ZNF552 (zinc finger protein 552)
- EHHADH (enoyl-CoA hydratase and 3-hydroxyacyl CoA dehydrogenase)
- STBD1 (starch binding domain 1)
- IRF2 (interferon regulatory factor 2)
- MAGEA6 (MAGE family member A6)
- RHBDF2 (rhomboid 5 homolog 2)
- ATP13A2 (ATPase cation transporting 13A2)
- MAP3K2 (mitogen-activated protein kinase kinase kinase 2)
- DYSF (dysferlin)
- XPC (XPC complex subunit, DNA damage recognition and repair factor)
- MAST3 (microtubule associated serine/threonine kinase 3)
- SIX1 (SIX homeobox 1)
- PARP16 (poly(ADP-ribose) polymerase family member 16)
- DUS1L (dihydrouridine synthase 1 like)
- GALE (UDP-galactose-4-epimerase)
- RNF19A (ring finger protein 19A, RBR E3 ubiquitin protein ligase)
- CHST10 (carbohydrate sulfotransferase 10)
- AAAS (aladin WD repeat nucleoporin)
- CDC42BPB (CDC42 binding protein kinase beta)
- ROGDI (rogdi atypical leucine zipper)
- CIRSR (corepressor of RBPJ and splicing regulator)
- OPA3 (outer mitochondrial membrane lipid metabolism regulator OPA3)
- JUNB (JunB proto-oncogene, AP-1 transcription factor subunit)
- SERPINE1 (serpin family E member 1)
- DCAF13 (DDB1 and CUL4 associated factor 13)
- CTSD (cathepsin D)
- POLH (DNA polymerase eta)
- KIFC1 (kinesin family member C1)
- TMC5 (transmembrane channel like 5)
- NOC2L (NOC2 like nucleolar associated transcriptional repressor)
- ZNF813 (zinc finger protein 813)
- RTL8A (retrotransposon Gag like 8A)
- ZC3H3 (zinc finger CCCH-type containing 3)
- ZNF426 (zinc finger protein 426)
- NFE2L3 (NFE2 like bZIP transcription factor 3)
- TIMM50 (translocase of inner mitochondrial membrane 50)
- RPGR (retinitis pigmentosa GTPase regulator)
- GNAZ (G protein subunit alpha z)
- RFNG (RFNG O-fucosylpeptide 3-beta-N-acetylglucosaminyltransferase)
- MON1B (MON1 vesicular trafficking associated B)
- SETD1B (SET domain containing 1B, histone lysine methyltransferase)
- CCN2 (cellular communication network factor 2)
- RNF121 (ring finger protein 121)
- TMA16 (translation machinery associated 16 homolog)
- TEDC2 (tubulin epsilon and delta complex 2)
- BCL9 (BCL9 transcription coactivator)
- STK16 (serine/threonine kinase 16)
- ERCC2 (ERCC excision repair 2, TFIIH core complex helicase subunit)
- GRWD1 (glutamate rich WD repeat containing 1)
- RPL23AP7 (ribosomal protein L23a pseudogene 7)
- NXPE3 (neurexophilin and PC-esterase domain family member 3)
- CEMIP2 (cell migration inducing hyaluronidase 2)
- ECH1 (enoyl-CoA hydratase 1)
- SOX13 (SRY-box transcription factor 13)
- GTF2A1 (general transcription factor IIA subunit 1)
- EDC4 (enhancer of mRNA decapping 4)
- PARD6A (par-6 family cell polarity regulator alpha)
- EEIG1 (estrogen-induced osteoclastogenesis regulator 1)
- PRR3 (proline rich 3)
- KLHL3 (kelch like family member 3)
- KATNIP (katanin interacting protein)
